Gene set: FCF1
Species: Homo sapiens
Database: Harmonizome dataset CM4AI KOLF21J CRISPRi Gene Perturbation Atlas
Description: FCF1 rRNA-processing protein.  (NCBI Entrez Gene Database, 51077)
Set type: gene perturbation
Association: gene-gene perturbation associations by differential expression of gene A following perturbation of gene B
Measurement: gene expression by RNA-seq

Increased expression (585):
STK39, SCAF4, ST3GAL3, CEPT1, SNTB2, TCF20, RAB29, UBR3, GUCD1, TSPO, PPP1R8, HAS3, PCGF3, RGP1, ZNF649, LETM1, HMBOX1, MKI67, CCDC66, EPG5, LRCH3, MED15, UTP14A, EXOSC9, MED7,
TAF9, PPP1R15B, SWT1, EIF2B3, TPRG1, SIX4, CDA, EXOSC3, CARD8, PFKM, MSTO1, DCUN1D4, PUS1, DUSP16, DNAJC10, FHDC1, WSCD1, CDC7, SPOCK3, ESCO2, DGKB, NOTCH2, CLDN12, ERO1B, LGALS1,
WDR12, LOXL1, LYPD6, BTBD10, RNF4, MAP1S, DYNC1LI1, FBXL18, HAGH, TMLHE, CDH20, KIF27, RAD51, GPR137B, ZBTB47, ATP8A2, IQCC, IQCK, GORASP2, UTP6, CPT1C, CARD14, CCDC60, GSTM3, LUZP2,
SART1, HMSD, CLEC16A, LMO4, IKZF2, PPP1R1A, NSMAF, SEC23IP, PEMT, ANKRD49, WDR88, USP20, ESRRG, C1orf52, MED29, NDUFB6, SLC2A10, ARPC1B, NOD1, ERN1, NDST2, ZNF888, ZNF461, ZBTB26, VLDLR,
EHD4, CROCC, RXRA, NR3C1, INSIG1, MBTPS2, NUDT10, ZNF551, MIA2, SLC2A11, PLSCR4, ZNF345, HAS1, ZNF346, UBE2Z, ZNF614, TUB, OPRM1, KIF25, MCOLN1, SREBF1, CIC, LGI2, MTA2, FRRS1,
FAM120AOS, HMG20B, HAUS5, SLC44A5, DENND4C, NCBP1, ZNF41, PRKAB1, DNAJB9, KCNJ6, PEX13, RNF41, DCUN1D2, THSD4, PGBD5, CNN1, ZNF185, PARD6B, DNAJC1, NPRL3, ZNF883, SLC37A4, TFB1M, SRGAP2B, TERF2,
ORAI2, OSBPL5, PPM1N, SCAMP2, TSPAN7, L3MBTL3, SFT2D3, NOSTRIN, SLC1A5, SF3B4, C16orf96, STX10, DPP4, DUSP4, ADGRG2, ALX3, MAGI3, TAMM41, PPP1R16A, ZNF121, TRIP10, MCMDC2, PRKRIP1, GDF3, POP7,
PCCB, MBIP, KGD4, LSM10, TAF1A, FASTKD2, DLEU7, TKFC, ZNF724, MTARC2, OBI1, POGLUT2, PAK5, LHFPL6, ACTMAP, INTS15, USF3, CFAP73, FIRRM, LIPT2-AS1, IL6ST-DT, STN1, KMT5A, ARVCF, MCFD2,
YIPF2, USP4, PRPSAP1, STAT4, CEP162, BTBD8, NOM1, PLPP6, SPART, INAVA, BICRA, ZNF892, SH2B2, ATP6V1H, ZNF177, CTBS, SLX4, ZNF432, KIAA0232, ICA1, IL12RB2, SLFN12, CAPN12, SLC35D2, SLC35D1,
IL1RAPL1, LRFN4, SLC67A2, SZRD1, RBM15, TGFBR3, ENPP5, ZZEF1, CAMK4, COL4A4, COL4A3, LRGUK, GGCX, BOP1, MBNL3, SLC22A17, ERBB3, PTPRT, MLPH, BCL10, ZNF776, HACD1, MTFMT, EID2, TMEM38A,
DUS2, RNF26, RASAL3, EGF, SLC12A6, LRRCC1, PSMC3IP, ZNF579, ZNF572, SLC25A15, CLDN3, SNX24, TRIM69, LRP11, AGL, MEDAG, MMGT1, POLR2M, HCN1, ZIC5, CYB561, PPIL3, THG1L, EXOC1, BTN2A2,
MRPL47, CRISPLD2, MRPL44, NEK2, RELB, IL13RA1, UBTF, FAHD1, HTR2C, LYSMD3, RNF19A, ACBD5, PATL1, DENND4B, IGFBP4, ATAT1, OCRL, ARHGAP23, KLHDC9, CRABP2, C22orf15, AIF1, LYSMD4, HSF2, TYRO3,
SLC24A4, EXOSC2, ADAMTS8, IPO8, RCE1, DUS4L, JPH1, ARMCX3, CHRM2, CCNJ, KANK4, C2orf42, KPNA3, TRRAP, PBXIP1, BUD13, MPV17, ARL15, FAM111A, PIP4K2B, MKNK1, TRAPPC2B, DYDC2, NIPAL1, ZNF540,
SDE2, RCOR2, KCTD20, SMIM24, TBC1D13, TBC1D16, ZBED4, AP3M1, ESYT1, MCAM, HSD17B6, NIPAL3, SERINC1, MFSD11, SLAIN2, MTPAP, SLC6A15, TMEM65, POU6F1, ITM2A, ZNF620, PXMP2, AQP5, TMEM161A, SRCAP,
SEC14L4, PCDH19, PCDH15, DIS3, PHKB, C8orf88, COL6A1, CERS3, UPF2, HDAC5, SEL1L, CHMP1A, KIF21B, ULK2, HSD17B14, NEDD1, SORCS3, KCNN3, PLBD1, ZDHHC22, SYNC, KIF26A, LANCL2, TBL2, MANBA,
BCL6, BPNT1, NUP188, NKAIN4, AMPD3, ZNF93, R3HDM4, UBE2J1, NFX1, IQSEC1, EPPK1, ALG2, KLHL20, RBPJL, TMEM254, DDAH1, RPUSD4, TFAP4, GSTZ1, SERPINB1, GALM, RHOB, SAP30, MASTL, FCER1G,
RNASEL, ACRBP, GOLGA8A, DGKK, ZNF160, BSDC1, CCDC174, NR1D2, NACC2, ST8SIA2, TMEM184B, GRM8, CEP44, COBLL1, FEM1C, ZNF839, MARVELD3, DZIP3, ST8SIA5, SH3KBP1, LRIG3, NEIL2, ECD, PTPN6, AGBL2,
NDE1, ZIM3, UBA5, FANCE, PM20D1, TEX30, ALDH1B1, FOXP4, RTN4RL2, CHST12, PURG, FSTL4, NBR1, KCNJ10, TMX3, ZBED8, ARL6, COL9A3, EPHA1, GALNT10, FAM114A1, RGS3, GRIP2, KCTD2, CHMP6,
ZFYVE16, OSER1, TSC1, SCLT1, H6PD, TPD52L1, FLNC, NBPF26, C8orf34, BAMBI, TTC32, TTC38, GEMIN6, CYTH3, UBTD1, NFYB, ADAM28, BCAT1, MTPN, ADARB2, NDUFA7, RLF, CPNE1, WAC, PAWR,
CNN2, ARLN, SEMA6A, HDAC2, PLS3, ZNF43, ZNF827, SIRT6, CENPO, PIF1, GSTO1, SAMM50, ROBO2, LZIC, PIN1, DDIAS, DOK5, SLC15A5, SLC16A9, NEDD4, TSPYL1, LPIN1, MEF2A, NAV3, HYOU1,
ZNF320, TRNT1, SRGAP2, PHAX, TCEAL4, FOXN2, EFS, WDR86, C12orf43, TCAIM, NOCT, PARD6G, POC1A, MX2, TRIM44, RBM15B, UFD1, NAXE, BICDL2, TCF7, MACC1, DRAXIN, RNF144A, UCK1, TOE1,
TMEM18, DZANK1, ABHD12, SSC4D, PLXNC1, NANOG, PRIM1, MIEF1, KLHL3, SNAPC1, WDR5, USB1, TMEM69, PIGB, XPNPEP1, GCLM, KMT2D, EIF4E3, FBXO30, MSRA, HK2, ATP9B, ACAD10, NFATC2IP, EEIG2,
PITPNB, ABCC1, GOLM2, NXN, RALA, USP14, SPPL2B, ATRX, ACOT11, PIGT, HEATR5B, XKR4, RUFY1, C2CD5, LRRC23, DNAJC6, DRC9, NCS1, STX18, RECQL5, SPDL1, SORT1, RNF180, DNAJC2, PPM1B,
PPP5C, MBTPS1, CCNF, BPTF, HELZ, MAGED1, MRPL33, PTPRS, PALLD, PSMD2

Decreased expression (212):
CLPP, WNK1, STARD7, LAMTOR5, AGO2, TUT4, DDX52, ANAPC13, NUDT15, SGTA, RPUSD2, USP53, CTNNAL1, MOAP1, FRA10AC1, CHAF1B, FYRD1, ATG14, MRPL57, TTC39C, ZNF664, THAP9, PBX2, GOLIM4, GGH,
PRCC, LAS1L, ANXA6, UPF3B, TOPORS, RBP7, MAF1, GPRC5B, DHX35, MAP2K5, SAE1, AGPAT4, ARRB1, ETV5, IKBKB, WDR82, GGNBP2, LAMTOR2, KAT6A, SNRNP35, ACSL4, BZW1, GPX3, YPEL3, NFIA,
QARS1, KARS1, BABAM2, DIPK1B, ERG28, CASTOR2, BMERB1, MINDY2, GINS2, MRPL30, COL4A6, EIF2A, DNAJC9, RBBP8, EPM2AIP1, IFT22, SNX27, TRIT1, LTAP1, DMTF1, BBS1, NUBP1, CUL1, PRKCB, SSNA1,
COG8, OTULINL, GALK1, LYAR, KRT19, REST, CDK11A, ACVR2A, LSR, BCL2L1, RFC5, WDR45B, HIPK2, KLHL8, NEK6, SRRM3, ANKLE2, NSUN6, CMC2, HDAC4, TMEM205, PSMD3, UBE2D3, FBXO34, HSD17B12,
VRTN, IPO9, EPN2, NONO, BLOC1S1, MRPS17, CLMP, RPRD1B, SPATA13, XYLT1, RAPGEF1, AFG3L2, POGZ, SPTLC1, MRPS5, STS, RAB6B, TAPT1, NDUFB9, YIF1A, RPS25, COPS9, N4BP1, RAB4A, RRP7A,
ARL5B, PDHB, MTUS1, ZNF141, RANBP9, TMEM33, YIPF4, WDR4, STARD3NL, NAALADL2, NECTIN2, MRE11, RAB31, PNRC2, DHX33, S100A6, LRRFIP2, PRKAR1A, SNF8, PGAP1, SLC25A26, LRRC42, RCHY1, YWHAH, ATP5MG,
RYR1, FAM120A, AMBRA1, FADS2, APRT, RPL36, DYRK1A, UCHL1, PLCB4, ARPC4, EPB41L5, ZNF385B, PSMF1, SURF1, FAF2, MOSMO, CNIH3, JADE3, NDUFB11, TUBGCP3, CACNA2D3, GIPC1, CMTM7, ZWINT, TMEM218,
NUP210, UNG, RPAP1, SAMHD1, AKIRIN2, PRKACB, RRAS, WNK2, MTAP, DRG1, UNK, DDX27, WDR3, COX5B, PRDX5, MITD1, SCO1, ERBIN, TOMM40, RAD18, NDUFB5, HLA-C, PUM1, SEPTIN7, RPL32,
SNX3, ZNF682, C13orf42, MRPL37, GTF2H2, PRPF6, MED27, AK2, TET3, RPA1, FAM13B, CHD9
